Organism: Homo sapiens
Source: Harmonizome dataset LINCS L1000 CMAP Signatures of Differentially Expressed Genes for Small Molecules
Set type: small molecule perturbation
Association: gene-small molecule associations by differential expression of gene following small molecule perturbation
Measurement: gene expression by L1000 assay

Increased expression (18):
- 1060P11.3
- ASNS (asparagine synthetase (glutamine-hydrolyzing))
- CARS1 (cysteinyl-tRNA synthetase 1)
- CBS (cystathionine beta-synthase)
- CHAC1 (ChaC glutathione specific gamma-glutamylcyclotransferase 1)
- GARS1 (glycyl-tRNA synthetase 1)
- MAN1A1 (mannosidase alpha class 1A member 1)
- MAP7 (microtubule associated protein 7)
- NAMPT (nicotinamide phosphoribosyltransferase)
- PCK2 (phosphoenolpyruvate carboxykinase 2, mitochondrial)
- PHGDH (phosphoglycerate dehydrogenase)
- PLCB1 (phospholipase C beta 1)
- PMAIP1 (phorbol-12-myristate-13-acetate-induced protein 1)
- TRIB3 (tribbles pseudokinase 3)
- TSC22D3 (TSC22 domain family member 3)
- TUBB2A (tubulin beta 2A class IIa)
- TUBB2B (tubulin beta 2B class IIb)
- XPOT (exportin for tRNA)

Decreased expression (11):
CLU, EFEMP1, KCTD12, KRAS, LAPTM4B, MT1X, RNASE4, SPINK5, SPRR1B, TCN1, TGFBR2

Set: BRD-K93123848_RAF 265_A549_24_h_3.33_um
